# BRD-K18724229_-666_VCAP_6.0_h_10.0_um

Organism: Homo sapiens
Source: Harmonizome dataset LINCS L1000 CMAP Signatures of Differentially Expressed Genes for Small Molecules
Set type: small molecule perturbation
Association: gene-small molecule associations by differential expression of gene following small molecule perturbation
Measurement: gene expression by L1000 assay

Increased expression (51):
1060P11.3, AKR1C1, AQP3, ARHGAP29, BEX1, BEX4, C7, CD52, CD55, CLU, CTSV, DDB2, DHRS2, ERMP1, FGF13, FRY, FZD7, GADD45B, GLRX, GOLGA8A, GOLGA8B, GSTA4, GUSBP3, H3-3B, HMGCS1,
HTATIP2, ID2, IGF2BP3, INSIG1, KRT13, KRT17, LDLR, MAGEA3, MAGEA6, MAP7, ME1, MLLT11, MVP, MYO6, NR4A2, PEG3, PERP, PLCB1, PRDX2, PRKAR2B, PRKCB, RAB11FIP1, SGK1, TIPARP, TNFSF10,
TOX3

Decreased expression (35):
- ANP32A (acidic nuclear phosphoprotein 32 family member A)
- CA12 (carbonic anhydrase 12)
- CANT1 (calcium activated nucleotidase 1)
- CCNA2 (cyclin A2)
- CCND1 (cyclin D1)
- CDC25B (cell division cycle 25B)
- CDCA4 (cell division cycle associated 4)
- CLC (Charcot-Leyden crystal galectin)
- CPE (carboxypeptidase E)
- CRTAP (cartilage associated protein)
- DCK (deoxycytidine kinase)
- DCXR (dicarbonyl and L-xylulose reductase)
- DIPK1A (divergent protein kinase domain 1A)
- DKK1 (dickkopf Wnt signaling pathway inhibitor 1)
- EXOSC4 (exosome component 4)
- FKBP11 (FKBP prolyl isomerase 11)
- KDELR3 (KDEL endoplasmic reticulum protein retention receptor 3)
- KIF20A (kinesin family member 20A)
- MLPH (melanophilin)
- MYC (MYC proto-oncogene, bHLH transcription factor)
- NBN (nibrin)
- NET1 (neuroepithelial cell transforming 1)
- NUP62 (nucleoporin 62)
- PRR7 (proline rich 7, synaptic)
- PTX3 (pentraxin 3)
- REG3A (regenerating family member 3 alpha)
- SCGB2A1 (secretoglobin family 2A member 1)
- SDC2 (syndecan 2)
- SLC4A4 (solute carrier family 4 member 4)
- SLC7A1 (solute carrier family 7 member 1)
- SPDEF (SAM pointed domain containing ETS transcription factor)
- STC2 (stanniocalcin 2)
- STRA13
- TRIP13 (thyroid hormone receptor interactor 13)
- UBE2C (ubiquitin conjugating enzyme E2 C)
